# CPC004 HCC515 24H-albendazole-10.0

Organism: Homo sapiens
Source: Enrichr library LINCS L1000 Chem Pert
Set type: genes differentially expressed after treatment with a drug or compound
Resource: https://clue.io/

Up-regulated or higher (68):
- ACSF2 (acyl-CoA synthetase family member 2)
- ADAR (adenosine deaminase RNA specific)
- ADCYAP1 (adenylate cyclase activating polypeptide 1)
- ALOX5AP (arachidonate 5-lipoxygenase activating protein)
- ANKRA2 (ankyrin repeat family A member 2)
- ARHGAP25 (Rho GTPase activating protein 25)
- ASB1 (ankyrin repeat and SOCS box containing 1)
- ASMT (acetylserotonin O-methyltransferase)
- ATP2B3 (ATPase plasma membrane Ca2+ transporting 3)
- BBS10 (Bardet-Biedl syndrome 10)
- BLM (BLM RecQ like helicase)
- BTN3A1 (butyrophilin subfamily 3 member A1)
- BUB1 (BUB1 mitotic checkpoint serine/threonine kinase)
- CASP10 (caspase 10)
- CCL18 (C-C motif chemokine ligand 18)
- CD163 (CD163 molecule)
- CD47 (CD47 molecule)
- CD84 (CD84 molecule)
- CD86 (CD86 molecule)
- CDC14B (cell division cycle 14B)
- CDK17 (cyclin dependent kinase 17)
- CDKN2A (cyclin dependent kinase inhibitor 2A)
- CENPS (centromere protein S)
- CEP131 (centrosomal protein 131)
- CIB2 (calcium and integrin binding family member 2)
- CLDN7 (claudin 7)
- COPZ1 (coat protein complex I subunit zeta 1)
- CYP2A7 (cytochrome P450 family 2 subfamily A member 7)
- CYP3A43 (cytochrome P450 family 3 subfamily A member 43)
- DAG1 (dystroglycan 1)
- DENND2D (DENN domain containing 2D)
- DHRS2 (dehydrogenase/reductase 2)
- DLEC1 (DLEC1 cilia and flagella associated protein)
- ENOPH1 (enolase-phosphatase 1)
- EPS8L1 (EPS8 signaling adaptor L1)
- FAM234B (family with sequence similarity 234 member B)
- FPGS (folylpolyglutamate synthase)
- GFI1B (growth factor independent 1B transcriptional repressor)
- GLRX5 (glutaredoxin 5)
- GOLGB1 (golgin B1)
- HROB (homologous recombination factor with OB-fold)
- HS2ST1 (heparan sulfate 2-O-sulfotransferase 1)
- ITGB5 (integrin subunit beta 5)
- KDSR (3-ketodihydrosphingosine reductase)
- KLHL21 (kelch like family member 21)
- LDLR (low density lipoprotein receptor)
- MFSD1 (major facilitator superfamily domain containing 1)
- NOP14-AS1 (NOP14 antisense RNA 1)
- NOSIP (nitric oxide synthase interacting protein)
- NOX1 (NADPH oxidase 1)
- NSUN5P1 (NSUN5 pseudogene 1)
- OR2W1 (olfactory receptor family 2 subfamily W member 1)
- OXCT1 (3-oxoacid CoA-transferase 1)
- PEA15 (proliferation and apoptosis adaptor protein 15)
- PON1 (paraoxonase 1)
- PUM2 (pumilio RNA binding family member 2)
- RAP1GAP (RAP1 GTPase activating protein)
- RETREG2 (reticulophagy regulator family member 2)
- RPN1 (ribophorin I)
- SH3BP5 (SH3 domain binding protein 5)
- STAT5B (signal transducer and activator of transcription 5B)
- STUM (stum, mechanosensory transduction mediator homolog)
- TFDP1 (transcription factor Dp-1)
- VPS26C (VPS26 endosomal protein sorting factor C)
- ZNF443 (zinc finger protein 443)
- ZNF83 (zinc finger protein 83)
- ZSWIM1 (zinc finger SWIM-type containing 1)
- ZWILCH (zwilch kinetochore protein)

Down-regulated or lower (66):
AKTIP ANK1 APRT ARHGAP32 BICD2 BRD3OS C14orf93 CCDC91 CCL17 CCL18 CLDN11 CLEC7A CLOCK CLTB CMAS CNOT3 CNOT8 CSGALNACT2 DDX31 DTNA EID1 EIF5A ELAVL4 ELL2 ENTREP3
EPB41L1 ETF1 FZD2 GLRX GRIK1 H4C4 HAVCR1 ID4 IER3IP1 IFI44L IL22RA1 IL27RA IPPK IRF5 ITGB5 ITGBL1 ITIH4 JMJD7 KCNA2 KCNN3 KLHL27 KLK13 MARS1 MFNG NPR2
NR2E3 NR3C1 NRIP3 NRP1 PHC1 PPFIBP2 PRKCI PRR5 PVR SNHG20 TDRD3 TOX4 WASHC4 YIPF1 ZNF10 ZNF132
